FYN knockdown 96h HT29
Homo sapiens, Enrichr library L1000 Kinase and GPCR Perturbations

Set type: genes differentially expressed after knockdown, knockout, mutation or overexpression of the named gene
Resource: https://clue.io/

Up-regulated or higher (300):
IGHA1 EXOC6B MST1L SIRT4 ZIC4 COX16 LOC92249 ANGEL1 HTN3 RPL39L C2orf42 ELOA2 DMC1 DIAPH3 RERE FBXO4 ZNF204P NOX3 AURKC BTG4 MMUT KIAA0087 LOC100127886 STAMBPL1 SLC5A12
ANGEL2 ZNF493 PKD2L2 MYO7A LOC257152 LOC100130354 TNN SETDB1 NLGN4Y DUS4L FOXH1 RAVER2 PSG3 KIAA1654 EDA ATXN3L GTPBP10 KERA SF3A3 ADAM7 RXFP3 PLA2R1 ZC3H14 CEP104 CACNA1B
SSH1 SIRT3 EDDM3A MORC1 GPR75 KNL1 LSM5 CRX FASTKD2 ABRAXAS2 DCAF11 ZNF214 CTAGE11P OVOL2 CRYGD SPICE1 PYCR1 GLI2 RPL7A TRPC3 ZNF471 POU1F1 BRWD1 RPL39 NPHP1
USP2 PTPN21 EEF1A1 TMEM39A RPS28 LINC00837 HES2 IMPG1 POU6F1 PAPOLB NR6A1 USP29 BTN1A1 KDM4A PPP2R5C ASIC3 RAD21L1 RFX3 WDHD1 OR2F2 MED20 RPGR C2orf72 PIP5K1B PER2
GABRB3 TCF25 CYP2B6 GCM1 TLL1 KDM4D GOLGB1 ZNF550 ZNF518A ZNF76 TIMM50 ZC2HC1C RPLP1 RPA4 NSD3 RPL30 URB1 N4BP3 RPS16 MAGEB4 PRDM9 DVL3 MMACHC CCT6B MED14
SYCE1L MYO7B KIF17 SLC6A16 LRRC23 KLHL21 ASCL3 SCN7A THNSL1 CCHCR1 RPL41 ACOXL TPT1P8 MUTYH RPS18 ADRA1A GNRH1 MROH9 SLC4A5 ITPKB RPL37 PRO2964 PIK3C3 RPS23 NPVF
SPATA31C2 RPS15 LOC57399 ST20 PURG MAGEB3 SLC2A11 ACTMAP NUDT7 IL17A PHLPP2 IFNA8 KHNYN CPLX2 IL23A ANKRD13C-DT ID2B PDE6C TSBP1 XYLB OR7E19P HNRNPA3P1 MSN TIGD6 PKIG
IGHV5-78 ZCWPW1 PMFBP1 TNKS DKFZP547G183 CLN8 IQCH ZNF157 DPY19L1P1 ABCC9 SPATA31F2P MAP1A CIRSR RAD51B BRDT ANKRD36BP2 RPL23A FRAS1 LRRC47 GCM2 C2CD3 ARID3A TMF1 TTTY2 PHAF1
AKAP3 CPLANE1 TTLL5 GYG2 SGCD PBRM1 POU3F4 TECTA ZFP2 RPS13 RPSA SPATA1 IARS2 DNAAF1 PSG9 FNTA GPX5 FKBP6 CRISP1 KRT31 ATP10A HDAC2 THAP9 RPS27A SYN2
RFPL3S ERC2-IT1 CDK7 RPL3 HDLBP RAB40A KCNK15 YBX2 MTHFD2 SYCP1 MAGIX CDH9 CDX2 OR7A10 FAM90A1 RNF32 PART1 LOC100130331 CAPN6 CPVL TRMT44 FOXD2 SPATA7 MROH7 CCDC144A
LOC157562 DDAH1 TLN2 ZZEF1 ZNF80 CHRNA10 PSG1 SPACA1 SPO11 MAPK9 PTH1R PTH DZIP3 MCF2 F2RL2 GPR85 CTAGE1 FSTL4 FBXO24 RPS24 NSUN7 PLEKHG6 EPM2A PLCL2 RANBP17
ZNF355P GLP2R RARS2 ZNF202 CDY1 MDM2 CDC40 MCF2L2 RUSF1 BTC CGGBP1 ALDH6A1 PRDM5 BPNT1 S100A6 NRDE2 TAF1A PLCH1 ATXN3 LOC1720 DDB1 NPBWR2 CDKL5 ZNF839 ANKRD26

Down-regulated or lower (300):
ZNF696, PKD2L1, OLAH, SPIN2A, IVD, GPR31, TULP1, TSR3, OR2B2, MFAP3, ART4, HJURP, CASP4, ABCF2, CCL16, IMPG2, PFKFB4, CSF2, LOC220077, ZFP37, CABP5, VIPR2, CRKL, MUC8, HTR5A,
SCIN, CMKLR1, RHEB, SHPK, KNOP1, CRACDL, SLC12A4, ANXA2, LHX5, CCNB1, C14ORF56, ZBTB33, F2RL3, ARR3, TAOK2, GLE1, NEURL1, RUNX2, TNR, MSH3, PLA2G2F, SLCO2B1, TJP1, INO80D, TBL1Y,
LOC100288594, BUB1, HSPA8, SERPINA10, DEDD, NEUROD2, ARMC6, OR3A2, SAMD14, TRADD, FBXL8, GPR107, BMP8B, ERAP1, ZNF174, GPD2, DOLPP1, LIPC, TMC7, SLC5A7, TUBGCP4, GJA9, PGK2, MAPK8IP2, SQSTM1,
ETV3, UBASH3A, TPI1, RPL18, POM121L2, RREB1, LOC100507009, GEMIN7, ADGRF1, KCNJ14, HFE, H3-4, HMX1, USP19, MBTPS2, LATS1, KCNJ9, TNNI3K, BMP4, PRMT8, DPF1, TEX13B, CLEC16A, GTF2A1, SIGLEC8,
ZNF614, SLC25A30, ELK4, INPP1, SLC22A14, PGRMC1, ARHGEF15, SMG6, GRIN2B, CNGB1, TFAP4, TPGS2, MAGEC2, RHOG, ENOX2, CCT8L2, ANK1, NHERF2, TTC38, ADGRB1, KRT32, NPY6RP, RECQL5, CSNK1A1, TAAR5,
DKFZP434A062, ASIC4, TNIP1, UBA6, WSCD2, ATG10, CFAP70, OSM, RANBP3, FBXW10B, SOX1, MAPK8IP3, ZC3H7B, TFDP3, CHAF1A, TNFRSF21, SMARCC2, B3GNT4, ABCA2, HS3ST3B1, GDF11, NCAPH2, PYGO1, PAQR4, LDLR,
OSBPL7, RND3, PTPRJ, HERC4, RHO, H3C8, INSRR, RARA, ABCB11, LYZL6, AP1B1, LRRC37BP1, JPT2, TBX4, SLC35F6, RPGRIP1, ZNF343, AOC4P, MYT1, SMPD1, RRP8, GOLGA1, ANXA2P3, NUP188, FKBP15,
KBTBD4, SBF1, ACSM5, KIF25, AGRN, TUBA3C, ADARB1, SLC19A4P, NOL12, IGSF9B, EPB41L4A, H2AC4, ADAM20, ABCD1, PLA2G3, OCM2, FAM76A, DAP3, LMTK2, APC2, IL21, ZDHHC24, TDRD1, PHF2, DKFZP434C153,
TRIM3, CCDC134, SFT2D2, YTHDC2, TSPAN9, SNRNP35, UBE3B, LOC100131825, HLA-DRB4, GPR135, NTN3, ACTG1, VSX1, RPL19, XIAP, MEN1, PAX9, SGSH, SCARB2, VPS39, GABRG3, EPX, KLHL26, PCDHGA11, TRPC2,
MAN1A2, TRIM62, ARK2N, IL1RAPL1, MAS1, BICD2, PREX2, AKIP1, GPATCH4, LOC100129648, FOXC2, CLDN11, ITGB3, PRKACG, PCBD1, SLC22A7, MAPRE3, MAPK11, LOC100507164, ZNF221, RAB30, RPL21, CCR8, OCLM, TRIM14,
PARVA, RHOT2, NUBP1, ATF7, ARHGAP1, HECW1, KLF12, IRAK4, FZR1, CHST8, CHPF2, DLGAP1, NECTIN1, LBR, IDE, APOC4, MAT2A, PVT1, HTR3B, ENOPH1, CNOT8, FAM131B, SRPX2, DNAJC17, TTC13,
NCS1, KCNC3, PCDH1, HCN2, PHLDB1, ABCB8, INPP5K, ODAD2, AGGF1, RBM34, TPSG1, KRT83, NOL3, DTNB, CD58, SP1, TUB, RPL35A, MTHFR, CSK, HMOX2, PSMD5, FYN, PRKAA2, WRNIP1
